SS18L2
Homo sapiens, CM4AI KOLF21J CRISPRi Gene Perturbation Atlas, Harmonizome

Up-regulated genes (229):
AAAS, ABRA, ACKR1, ACSM5, ADORA3, AGXT2, AKNAD1, ALOX15B, ANGPTL3, ANXA2R, APOBEC4, APOL6, ARHGEF1, ARMH2, ASB4, ASIC4, AWAT1, AWAT2, B3GNT6, BLVRB, C1orf162, C1orf185, C4orf17, CABP5, CACNA1S,
CASP4, CCAR2, CCR8, CD8A, CDCP2, CDRT15L2, CETP, CHI3L2, CHML, CHRD, CLCN1, CLDN5, CLEC19A, CMTM5, CNKSR2, CNTNAP4, COL6A5, COLEC10, CPAMD8, CPHXL2, CREB3L3, CSTA, CTNNA2, CXCL16, CYP2A6,
CYP2U1, CYP3A43, DBH, DCLK2, DCP1B, DMTN, DNAJC5G, DYNLT2, ENTREP3, EPAS1, EPX, ESPNL, FABP12, FAM167B, FAM222B, FAT2, FBXO47, FCGR2A, FGB, FGF6, FKBPL, FPR3, GBA3, GCKR, GIMAP4,
GJA10, GJB1, GLRA3, GOLGA8K, GSG1L, GSTM5, GYS2, H2BC3, HAT1, HCRT, HES5, HIF1AN, HSPA6, IFNE, JOSD1, KCNJ1, KIRREL3, KL, KLHL7, KLK11, KLK7, KLRK1, KRABD1, KRT17, KRTAP5-11,
LBHD1, LCN1, LECT2, LGALS12, LGALS4, LMAN1, LOXHD1, LRRC74B, LST1, MAGEA12, MAP3K4, MCCD1, MCEE, MKRN3, MMP10, MMP12, MMP3, MPO, MT1M, MTPAP, MYOC, NHLH1, NIPAL4, NMUR1, NPC1,
NPIPA6, NPIPA9, NPR3, NSG2, NXPE2, OLFML2A, OLIG2, OOSP4B, OR52A5, OR9Q1, OSBP2, OTP, PCDH19, PGC, PGCKA1, PHYHIPL, PIP5K1C, PLA2G5, PLGLB1, PNMA6F, PRDM2, PRKAG3, PRSS27, PSKH2, PSMA8,
PTGER4, RAB6B, RAD18, RCOR1, REN, RGS8, RHOJ, RNF113B, ROM1, RRAD, RTBDN, RTN4RL1, S100A14, SAYSD1, SCN3A, SERPINB7, SH2D7, SHISA2, SIDT1, SLC11A1, SLC22A11, SLC22A24, SLC35A1, SLC35E1, SLC35G5,
SLC36A2, SLC44A2, SLC5A2, SLC6A12, SLC6A18, SLITRK6, SMIM7, SMLR1, SMOX, SMPX, SNAI3, SP2, SPAAR, SPRY1, SUGCT, SYCP2, SYTL4, TACR2, TAS1R1, TBX10, TCERG1L, TELO2, TGM5, TH, THRB,
TMEM217, TMEM91, TMTC4, TNFSF15, TPPP2, TPPP3, TRARG1, TRAT1, TTC24, TTC32, TXN2, TYR, UGT2B4, VWA3A, VWA5B2, WAS, YIPF7, ZACN, ZAR1, ZBTB16, ZBTB24, ZFYVE27, ZGPAT, ZNF175, ZNF396,
ZNF735, ZNF99, ZRANB2, ZXDB
